# Neurokinin A

Organism: Homo sapiens
Source: Enrichr library Proteomics Drug Atlas 2023
Set type: proteins whose abundance changes after treatment with a compound
Resource: https://www.nature.com/articles/s41587-022-01539-0

Up-regulated or higher (148):
SRPX, SBNO2, S100PBP, FBXL3, PPIL2, MDM4, PREX1, ZHX1, CD320, SLC25A29, SMTN, VWA1, RPL26, AGAP2, RCAN1, ABCD1, VSNL1, LRRC46, MIF, FANCL, ZNF557, CUTA, PDP2, CBX2, IER2,
IFI30, SPC24, ZNF275, GPBP1, BBS1, JPT1, ZNF91, GRHL1, HCFC2, FANCC, ITPRIPL1, ALDH3B1, HOXA9, POLE4, PAIP2, ARHGEF40, ITGB3BP, LRIG3, ZCCHC2, MIS12, PRXL2C, NKX2-8, TIPIN, ISCA2, ZWINT,
DMD, ZNF14, GLRX5, CEBPA, ATP6V1F, ARL6IP6, ODC1, NFIX, FAS, ZNF827, PCLAF, COA4, PDK2, MAP3K6, CPTP, ARL14EPL, KDM4C, EMC2, PEX5, RAD9A, BTN2A1, KSR2, C2CD2L, FANCF, SF3B5,
HSBP1, OGG1, TRIM62, KIAA0586, CBY1, MYO10, ADK, ZNF543, IQCJ-SCHIP1, SERPING1, MYZAP, ZBTB38, TP73, ZFP36, ZFPM1, ALK, UQCRH, LRP1, TEDC2, MED8, EED, ZNF101, MMACHC, PIGK, ARHGEF10L,
SNAI1, ARSK, ALKBH7, TIMM8A, GSE1, RNF7, GREB1L, HMCES, MTUS2, PHLPP2, PTMA, TRAIP, TLE1, NR1D2, BRK1, DES, TENM2, SLC26A11, CR2, ARHGEF39, KMT2B, VIM, TIMM8B, DCLRE1B, BCL2L12,
CIAO2B, EHF, ATXN7L3B, HAUS7, ID1, FDXACB1, PDIK1L, DNAH1, REX1BD, TTC8, HGH1, RNF141, PSMG4, PROSER3, BAHCC1, ZNF707, CABLES2, TMEM102, CALHM2, REPS2, TTN, PWWP2B, DKK1

Down-regulated or lower (145):
ABCC3 ABHD3 ABHD4 ABLIM3 ACTBL2 ACVR2A ADCK1 AKR1C2 ALG14 ANKRD46 ARHGEF28 ARPP19 BACE2 C4BPA CAMKK1 CARD10 CBR3 CCDC158 CCDC28A CCN2 CCNT2 CDKN1A CHMP1B CLN3 CLU
COA6 COL14A1 CYBA CYP4F11 DBNL DCAF5 DDIT4 DNAH2 DNLZ DST E4F1 EPDR1 F2 F5 FAM241B FEZ2 FGF19 FHIT FN1 FOXJ2 G6PD GCLC GCLM GDF15 GPATCH2L
GSR HECA HECW1 HECW2 HEMK1 HMCN1 HMGN4 HMOX1 HPX HSPA8 IFRD1 IRS2 ITGAM ITGB1 JOSD1 KDF1 KLHL25 LINGO1 LMLN LRP6 ME1 MED30 MGST1 MLH3 MSMO1
MTRES1 MYORG NAIF1 NBEA NDFIP1 NEDD8 NFE2L2 NPDC1 NQO1 NR1H2 NTN1 OBSL1 OSGIN1 P2RX4 PAQR7 PCDH1 PCMTD1 PHLDB3 PLAU PLEKHA3 PRG4 PSMC1 RAB5IF RAD51D RARG
RASSF5 SAXO6 SEMA4G SERINC1 SERPINB5 SERPINE1 SH3D19 SHANK2 SHLD2 SLC20A1 SLC35A3 SLC35B3 SLC6A6 SMAP1 SPCS1 SPNS1 SQSTM1 SRD5A3 SRXN1 SSH2 SUCO SULT1A1 TCP11L1 TFAP2A TFDP2
TMEM120A TMEM41B TNFRSF10D TNFRSF12A TNFSF9 TRAF3IP2 TRIM16 TRIM39 TTC9 TUFT1 UGDH UQCC2 UQCRB VAMP8 VAPA XRCC5 YBX3 ZNF564 ZNF692 ZYX
